Organism: Homo sapiens
Source: Enrichr library LINCS L1000 Chem Pert
Set type: genes differentially expressed after treatment with a drug or compound
Resource: https://clue.io/

Up-regulated or higher (35):
HTR5A SLC5A6 ZXDC LAP3 ZNF586 ZXDB SPAG7 HSPH1 C2orf68 CDC14B SLC25A13 CEP76 MELK CCND1 IGHM KIF5C CDC40 PLCE1 CORO1A PAX4 FGF5 CPD FBXO21 AASS APMAP
SYK HSP90B1 DICER1 CDH3 CHD8 BAHCC1 DKK3 SH3BP5 MAB21L1 PHGDH

Down-regulated or lower (19):
- CREBBP (CREB binding lysine acetyltransferase)
- GJD2 (gap junction protein delta 2)
- AKR1C1 (aldo-keto reductase family 1 member C1)
- CASKIN2 (CASK interacting protein 2)
- DRD1 (dopamine receptor D1)
- DPYD (dihydropyrimidine dehydrogenase)
- LPCAT4 (lysophosphatidylcholine acyltransferase 4)
- CALM1 (calmodulin 1)
- TRAM2 (translocation associated membrane protein 2)
- CD7 (CD7 molecule)
- LYST (lysosomal trafficking regulator)
- ALX3 (ALX homeobox 3)
- NPHS1 (NPHS1 adhesion molecule, nephrin)
- ATP9A (ATPase phospholipid transporting 9A)
- ADGRB3 (adhesion G protein-coupled receptor B3)
- ICAM3 (intercellular adhesion molecule 3)
- DNAH3 (dynein axonemal heavy chain 3)
- NRSN2 (neurensin 2)
- DKC1 (dyskerin pseudouridine synthase 1)

Gene set: CPC006 HEPG2 6H-BRD-K37865504-10.0
